Organism: Homo sapiens
Source: Enrichr library L1000 Kinase and GPCR Perturbations
Set type: genes differentially expressed after knockdown, knockout, mutation or overexpression of the named gene
Resource: https://clue.io/

Up-regulated or higher (300):
IL9R, DUX4L8, PRO2964, ACKR5, CAT, WDR55, CAMSAP1, GP2, TAPT1, CXCR1, JAK3, ARHGAP26, ALOX5, OR3A1, MAPK8IP3, FAM234B, MAGEA4, ERC1, ANKRD34C, MC5R, GSTM1, GPR137, EMSY, TRAPPC6A, NCR1,
CSNK2A2, MAP9, NADK, TUBA8, RNASE1, NRIP2, NPAP1, PACC1, ADAM5, PRKACA, TEX13A, CIITA, ZNF318, FOXN3-AS2, KATNIP, SYN3, CCZ1, SPTB, PPP1R12B, C2CD3, PRR11, FGF22, GPR75, CD33, INPP4A,
SYNJ2, ALX4, TRAPPC9, MAP1A, ELL, SP4, ACSBG2, ANP32A-IT1, SIRT3, ST20, NSG1, BRD7P3, XPNPEP3, USP21, PLA2G2F, ZMYM1, MAGI2, THOC6, KIT, SYK, CDH13, EPB41L5, OBP2A, AKT2, PKLR,
HOXA3, RNF185, MTMR8, HSPB3, SHOX2, CAPN6, CRK, FTO, TYW2, GALNT3, CEP57, DNAJB6, DNM3, NOCT, TONSL, NPVF, INHA, SMAD5-AS1, SCN2A, OAZ3, MYL10, TTK, PSKH1, P4HTM, CA11,
VN1R1, FMO1, POGZ, ATP8B3, UBA3, KLF15, PLD1, PHKG2, PRRC2B, TBX1, DGKA, MAGIX, PPP1CB, TGM4, PRLR, PCDH1, OPRL1, FXYD3, BMP3, KIAA1654, OR1A2, CHRND, ONECUT1, GJD2, RPH3A,
JHY, PRKAB2, PID1, PDE12, ADRB3, GUCY1A1, CCZ1B, ZBTB22, OLIG2, MAGEL2, ZC3H3, PLEKHO2, N4BP3, ZNF221, CACNB2, NFATC4, PLA2G4A, EPB41, POLQ, CD80, HTR4, CPA2, ANP32CP, OR7C1, SIK2,
GSN-AS1, IFNA7, DNAJB5, ZNF235, GLP1R, PAPPA2, KIR2DL1, NAXD, STATH, HCRTR2, VPS11, CHN1, KDM5A, MARCHF2, FBXO41, TBC1D29P, SNX29, TDRD12, CEP41, TPD52L1, CDK19, LOC400084, NAP1L2, RASGRF1, HR44,
SCAND2P, LINC01711, TAS2R16, POU4F3, DOP1B, DNAH6, PDE6B, ATP6V1G2, ADAMTS2, FGF5, GJB5, KIF13A, LOC100131825, PPARD, KIR3DL1, NPIPB3, TBXT, ATP6V1C1, ITGAX, ARHGAP35, GRM1, NKX3-2, OR10H1, TMEM8B, SMC4,
EPB41L4A, ST3GAL5, CHAC1, HCG4B, TAB1, OGN, LOC100505870, MT3, MBNL1, DNAH3, WT1-AS, IFNA1, CLCN6, CFAP45, E2F2, PRDM9, IBA57, ERI2, AFAP1, MKNK1, ZNF667, FAM149B1, DLGAP1, GNL1, TET3,
FOXJ1, GPR63, RBMY2FP, RFC5, NUP133, SLC35E1, CCNH, TM6SF1, PTTG3P, PDE4DIP, EPHA5, SLC52A1, SOX2, TTC9, GTF3C4, IKBKB, GPR50, OR1G1, RORB, FAM215A, NOVA2, CYP2E1, QRICH1, NOS1, KCNJ2,
ESRRB, A4GALT, SLC66A3, ZNF544, JAKMIP2, PRMT8, SLC16A8, GABRB2, PARP1, TIAM2, EPM2A, EIF4G3, CPQ, MB, SMG7, DRD2, HRH3, TCF20, PSMA1, ITGAM, GNB1L, TACR1, CRTC3, P2RX2, OR7E19P,
FGD1, DNAH9, ALDH7A1, OTOF, CCKBR, NOX3, RRH, TEX28, UTF1, TNFAIP6, CYSLTR2, HYDIN, SND1-IT1, GABARAPL2, CROCCP3, TMCO6, HTR3B, KIF25, GABRA1, NSMAF, FAM153A, GNAT2, ZNF665, EFCAB14, ACSL6

Down-regulated or lower (300):
DPYSL2, PANK2, UQCRH, PAX9, MCFD2, SH2B1, RANBP6, GMEB2, ANKZF1, AURKAIP1, NIPSNAP1, VPS51, RDH14, PHOX2A, STK11, IMP4, ARHGEF10, EPHA2, BOP1, DLG1, MACF1, GMPPA, TIMM9, MEGF9, KDSR,
MAPK1IP1L, SAC3D1, THTPA, CDC34, AGL, MED16, CDK5RAP3, ZMYND8, RHOF, WAPL, ITGB1BP1, SRSF7, MRPL16, MVP, ZPR1, GSS, B3GAT3, SCAMP4, SMG5, GIPC1, UQCRC1, DDX42, SHPK, GRAMD4, CASK,
MAP4K4, SLC9D1, ANXA7, TUBB, GPS1, GIPC2, URB2, CTSC, RABGGTA, SLC38A1, PCNA, PACS2, DHRS11, COIL, NPTX2, ADNP2, C1orf50, KRT23, RPL27A, MLXIP, STK17A, NIPA2, GDF15, UBAP1, STUB1,
ZDHHC24, CHPF, NPM3, AMZ2, PPIA, RPLP0, U2SURP, FBXO24, EHBP1, CEMIP2, NSUN5P2, MRPS16, STMN1, CEBPB, RNF32, CSK, DPH2, GTF2H4, SIDT2, RNF220, TMEM115, GPR35, MTMR12, CASKIN2, MPZL1,
TMEM94, PRAF2, SLC35F6, ANXA4, KRI1, TSG101, FAM174C, POLRMT, RHOT2, N4BP2L2, AAMP, DDB2, ATG16L1, SLC38A12, PDIA6, ZNF211, MLST8, SMNDC1, TSPAN3, CADM4, FAAP100, KAT5, EMC7, ATXN7L1, FZR1,
RPN1, LRFN4, FHL2, UQCR10, CHCHD2, ENTPD2, TYMS, RCC1, KRT18, ABCA12, RNF126P1, ZNF202, VAMP5, CCT5, ATP6V0E2, MRPL12, PHKA1, ABI1, SLC25A6, NELFB, DR1, TGFBI, RPS14P3, KAT7, ERP29,
SYCP1, TRAF4, ARSL, TOMM20, EFHD2, E4F1, MCM3AP, TLE3, MAP7D1, TNC, TRIM9, ZMYM4, DENND5B, ACAD10, ASTE1, GAMT, USP14, PSMG1, SCAP, PES1, EIF3I, SKAP2, UGGT2, PHLPP2, IDH3B,
ANAPC13, NPC2, SULT1A1, XYLB, TUBG2, NDUFB11, TRAPPC3, APEX1, TRAPPC12, SRPX, LEPROTL1, HDAC6, PPM1G, CAD, FN3KRP, ZNF3, COG2, CHMP3, PPP2R3C, WNT8B, BZW1, SDF4, NUP85, UGT2B28, YES1,
UIMC1, SLC25A15, ZNF302, MPC2, SGTA, POLR3F, SIVA1, ACE2, RFNG, SPR, ERCC1, ERGIC3, MAP2K6, TEX261, GPX4, PRKCD, CAMK2G, NFU1, TUFM, COX17, PSMB5, IP6K2, COASY, LSM14B, ZNF142,
L1TD1, RNH1, JADE2, ECE1, ZXDB, SPHK2, NXPE3, INTS15, MTIF2, CCT4, TAGLN, PRMT5, TMEM50A, FBXL8, MTMR2, CLCN2, TUBB3, RPLP2, GSTK1, ZNF277, LDLR, KLC1, PMPCB, LMTK2, IGBP1,
RBM7, COL17A1, HADHA, UBA1, GSTO1, EIF3H, RRP8, ATG4B, LAMB1, AP5S1, RCN2, CCDC51, CYP2B6, MYO7A, MTTP, WBP4, DUS1L, PSMB4, PCBP4, UBE3C, SLC38A2, TPRKB, MORF4L2, URM1, TNFRSF10B,
R3HCC1, MGAT5, ABCF3, EDF1, CCDC88C, RALBP1, SSR4, PTPA, HMGCR, YIPF2, DCTN4, FGF17, EVL, CHMP7, PRKD2, SYMPK, HACD1, ARFRP1, TUBA1A, ZDHHC6, MYD88, RCHY1, ZNF484, SETD2, TRIOBP

Gene set: GABBR2 knockdown 96h HEPG2
